Organism: Homo sapiens
Source: Harmonizome dataset Tahoe Therapeutics Tahoe 100M Perturbation Atlas
Set type: drug perturbation
Association: gene-drug perturbation associations by differential expression of gene following drug perturbation
Measurement: gene expression by RNA-seq

Increased expression (100):
PABPC1 PCBP2 HNRNPA1 APLP2 HSPA8 MAL2 RPS2 FTH1 MT2A NPM1 MSN CTNNB1 CCNL1 EEF1A1 SGMS2 PPP1R15A KDM6A NFKB1 TXNRD1 TOP2A RPS23 ANXA5 BHLHE40 HNRNPC TFG
HIVEP2 VMP1 FHIP1A TSC22D2 RPL3 ANKRD28 MYO10 HSP90AB1 SFPQ FXR1 NUP58 DHX9 FOS MATR3 APP NFKBIA SOD2 PELI1 RPLP0 RYBP ARL15 CENPF DSCAM EPS8 PPIA
STK24 TMBIM6 CHD1 RNF145 NEDD4L IPO7 ARRDC3 CENPE MBNL1 CD46 TMEM131L PPME1 EIF5 ARHGAP26 RPS18 SSBP2 AKAP13 NAMPT SMG7 HNRNPA2B1 RPS20 CEP70 RNF19A MCL1 NCKAP1
TUSC3 NFKBIZ BRD2 HMGB2 MSMO1 DENND4A EIF4B YAP1 AHR TAPBP RPL39 RPL17-C18orf32 CNBP CD83 KPNA4 MLF1 MYL6 NUP98 CAPZA2 LRRFIP2 LRRC1 FOSL1 NPTN RLF G2E3

Decreased expression (100):
- ITGA2 (integrin subunit alpha 2)
- ACTG1 (actin gamma 1)
- PTMA (prothymosin alpha)
- TMSB10 (thymosin beta 10)
- FBXO32 (F-box protein 32)
- FN1 (fibronectin 1)
- LPP (LIM domain containing preferred translocation partner in lipoma)
- FTL (ferritin light chain)
- TMSB4X (thymosin beta 4 X-linked)
- TPT1 (tumor protein, translationally-controlled 1)
- LAMB3 (laminin subunit beta 3)
- SOX4 (SRY-box transcription factor 4)
- IGFBP3 (insulin like growth factor binding protein 3)
- TPM4 (tropomyosin 4)
- YWHAZ (tyrosine 3-monooxygenase/tryptophan 5-monooxygenase activation protein zeta)
- WSB1 (WD repeat and SOCS box containing 1)
- LIMCH1 (LIM and calponin homology domains 1)
- AHNAK (AHNAK nucleoprotein)
- IFI6 (interferon alpha inducible protein 6)
- LMO7 (LIM domain 7)
- HSP90B1 (heat shock protein 90 beta family member 1)
- IFI27 (interferon alpha inducible protein 27)
- TM4SF1 (transmembrane 4 L six family member 1)
- PARP14 (poly(ADP-ribose) polymerase family member 14)
- IFI16 (interferon gamma inducible protein 16)
- CCND1 (cyclin D1)
- VIM (vimentin)
- CSTB (cystatin B)
- PGK1 (phosphoglycerate kinase 1)
- IFITM3 (interferon induced transmembrane protein 3)
- SH3KBP1 (SH3 domain containing kinase binding protein 1)
- EXT1 (exostosin glycosyltransferase 1)
- SAMD4A (sterile alpha motif domain containing 4A)
- BASP1 (brain abundant membrane attached signal protein 1)
- F3 (coagulation factor III, tissue factor)
- KRT7 (keratin 7)
- GRB10 (growth factor receptor bound protein 10)
- S100A10 (S100 calcium binding protein A10)
- ASPH (aspartate beta-hydroxylase)
- RAI14 (retinoic acid induced 14)
- BZW1 (basic leucine zipper and W2 domains 1)
- ENO1 (enolase 1)
- DSG2 (desmoglein 2)
- CD2AP (CD2 associated protein)
- P4HA1 (prolyl 4-hydroxylase subunit alpha 1)
- GNAS (GNAS complex locus)
- ZFP36L1 (ZFP36 like 1 zinc finger CCCH-type)
- KRT18 (keratin 18)
- ISG15 (ISG15 ubiquitin like modifier)
- RPL35A (ribosomal protein L35a)
- SACK1A (scaffolding CK1 anchoring protein A)
- EPCAM (epithelial cell adhesion molecule)
- MBOAT2 (membrane bound glycerophospholipid O-acyltransferase 2)
- ANXA2 (annexin A2)
- DSPP (dentin sialophosphoprotein)
- H1-0 (H1.0 linker histone)
- EFNA5 (ephrin A5)
- IFITM1 (interferon induced transmembrane protein 1)
- FLNB (filamin B)
- LAMC2 (laminin subunit gamma 2)
- RPS8 (ribosomal protein S8)
- NDRG1 (N-myc downstream regulated 1)
- HLA-B (major histocompatibility complex, class I, B)
- ARHGAP5 (Rho GTPase activating protein 5)
- CANX (calnexin)
- CAVIN1 (caveolae associated protein 1)
- EIF1 (eukaryotic translation initiation factor 1)
- LMNA (lamin A/C)
- TMEM123 (transmembrane protein 123)
- RRBP1 (ribosome binding protein 1)
- HLA-A (major histocompatibility complex, class I, A)
- NPEPPS (aminopeptidase puromycin sensitive)
- KRT8 (keratin 8)
- MX2 (MX dynamin like GTPase 2)
- STAT1 (signal transducer and activator of transcription 1)
- IFIH1 (interferon induced with helicase C domain 1)
- AP3B1 (adaptor related protein complex 3 subunit beta 1)
- COXFA4L3 (cytochrome c oxidase associated subunit FA4L3)
- RPL34 (ribosomal protein L34)
- CAPN2 (calpain 2)
- ZNF217 (zinc finger protein 217)
- LDHA (lactate dehydrogenase A)
- SP100 (SP100 nuclear body protein)
- EIF2AK2 (eukaryotic translation initiation factor 2 alpha kinase 2)
- TTC3 (tetratricopeptide repeat domain 3)
- ERRFI1 (ERBB receptor feedback inhibitor 1)
- HSPB1 (heat shock protein family B (small) member 1)
- MYO6 (myosin VI)
- TOP1 (DNA topoisomerase I)
- MAP1B (microtubule associated protein 1B)
- SPATS2L (spermatogenesis associated serine rich 2 like)
- HSPA5 (heat shock protein family A (Hsp70) member 5)
- RAB11FIP1 (RAB11 family interacting protein 1)
- RNF213 (ring finger protein 213)
- ANKIB1 (ankyrin repeat and IBR domain containing 1)
- TMEM263 (transmembrane protein 263)
- AHNAK2 (AHNAK nucleoprotein 2)
- TANC2 (tetratricopeptide repeat, ankyrin repeat and coiled-coil containing 2)
- WASF2 (WASP family member 2)
- MDK (midkine)

Gene set: GSK1059615_NCI-H2347
GSK1059615 perturbation in NCI-H2347 cell line (Tahoe Therapeutics)
